Organism: Homo sapiens
Source: Enrichr library LINCS L1000 Chem Pert
Set type: genes differentially expressed after treatment with a drug or compound
Resource: https://clue.io/

Up-regulated or higher (9):
ABL1 CBFA2T2 DICER1 DSG2 ELK4 NAXD NOTCH1 SIRT3 ZC3H7B

Down-regulated or lower (5):
- NRG1 (neuregulin 1)
- NPM1 (nucleophosmin 1)
- CTNND1 (catenin delta 1)
- APEH (acylaminoacyl-peptide hydrolase)
- GGCX (gamma-glutamyl carboxylase)

Gene list: CPC001 VCAP 6H-gr 127935 hydrochloride-10.0
